Organism: Homo sapiens
Source: BioGRID ORCS
Library: Avana (CRISPRn, knockout, Cas9)
Format: Pool, negative selection
Genes scored: 17670
Analysis: CERES
Hit criterion: Score.2 (FDR) < 0.05
Study: Meyers RM (2017), PMID 29083409

Hits (1837):
YARS1, SNRPD1, CDC123, SMU1, RAN, EIF2S1, POLR2E, PSMA1, POLR2J, CCT3, RPL37, MASTL, SARS1, PSMD7, PSMB5, NARS1, POLR1C, CENPN, PSMA6, PSMB3, WEE1, POLR3A, PHF5A, NEDD8, VCP,
DPAGT1, EEF2, GINS2, ESPL1, ATP6V1B2, ETF1, CDC16, PSMD14, CHAF1B, KPNB1, BUB3, HNRNPK, CDC45, KIF11, SNRPF, RPL12, PDRG1, SF3B3, INTS9, RPS16, PSMA4, PSMA3, CDK1, YRDC, POLR3H,
ISY1, RUVBL1, XAB2, PSMA5, RPL18, POLR2L, LSM2, RPL23, MAK16, RPS6, EIF3A, SF3A1, ARIH1, CHEK1, RPS20, POLR3B, PWP2, SEC61A1, RPS15A, PSMA2, TXNL4A, ARL2, RPS17, DBR1, COPB2,
ATP6V0C, SNU13, TOP2A, KARS1, DHDDS, BUB1B, TARS1, GGPS1, RABGGTB, SF1, RPS29, LYRM4, DTL, RPL3, TBC1D3C, INTS11, PUF60, THAP1, NAA50, SF3B4, SDE2, DONSON, RPL10A, SNRNP200, PRPF31,
RRP12, POLR2I, EIF3CL, NIP7, PAFAH1B1, DDB1, FARSB, METTL16, ALG11, CCT4, HSPA9, UTP15, UTP4, CIAO1, RPL4, RCC1, SF3B5, FAU, DNAJC17, COPA, POLR2A, MIS18A, GUK1, PCNA, UBTF,
YJU2, BUD31, HARS1, NUDT21, SNRPA1, NUP133, CTDP1, SRSF2, COPS6, SBDS, SS18L2, RPL14, CDC23, PRPF38A, CPSF4, CSE1L, WDR43, CDCA8, MAD2L2, HMGCS1, OSGEP, BRF2, VPS25, XRCC6, RPS13,
CDC27, CDK7, AIRIM, TRMT112, RPL7, COPG1, TRNT1, ANAPC11, NUF2, TUBB, RPL5, ATP6V1F, SPC24, CSNK2B, UBL5, PFDN2, NEDD1, SNRPE, PRELID1, RRM2, PRC1, LUC7L3, RACGAP1, CARS1, RNPC3,
RNGTT, SOD1, AURKB, SNRPB, RBM14, MYC, RSL24D1, NCBP2, GINS4, CIAO3, MTBP, USP5, ANKLE2, TOMM22, ELP6, LSM7, RPL27, SMC2, RRM1, LTO1, ITGAV, POLR3F, MCM5, PSMD4, RABGGTA,
SNRPD2, IARS1, SBNO1, NCAPG, RPL11, GPN1, SEC13, POLR3K, GTPBP4, ECD, RFC2, GINS1, GPN2, COPB1, RPLP2, POLR1A, DHX37, POLR2B, MMS22L, CCT2, SEPHS2, MCM4, FBL, PSMB4, RPL19,
SRSF7, GTF2B, DDX54, PRPF8, RBM22, DDX55, TUBGCP2, TTC27, PRPF19, LRR1, GRB2, DUT, DAD1, PLK1, POLR2D, AARS1, NOP58, PREB, SNW1, EIF3D, XPO1, NUTF2, TUBGCP3, TUBG1, NFS1,
SNRNP70, SENP6, SRSF3, CDIPT, ISCU, EIF5, TRAPPC3, ZPR1, RPL17, ATP2A2, ELP3, CAPZB, CHMP6, POLD3, NUS1, CENPW, SSU72, PSMD13, PPP1R12A, SLC39A7, TCP1, EIF4A3, ZNF830, ALDOA, GTF2A2,
RPS19, CHAF1A, SRP54, DCTN5, IMP3, RPL9, RPS9, RSL1D1, PSMA7, RFC5, ANAPC2, MCM7, DDX49, RPL8, MTREX, NUP93, RPLP0, TRRAP, RACK1, MED8, NOL10, RFC3, EIF1AD, THOC7, TIMM10,
PSMB2, WBP11, POP5, CTCF, SPOUT1, COPS3, TIMELESS, PPWD1, WDR55, RAC1, DHX8, TBCB, TSR1, IMP4, NOB1, KIF23, ATP6V0B, ABCE1, WDR18, ACTR2, COPS5, DDX10, PRIM1, PDCD2, ANAPC4,
GSPT1, TANGO6, DDX56, ILF3, PSMC3, RBM19, NCAPD3, RPAP1, SRRM1, CRCP, CLP1, SNAPC5, HNRNPH1, SRP14, MED30, RPS11, DNAJC9, U2AF2, URM1, CWC22, MTOR, EIF3G, SF3A2, RPP21, CKAP5,
SSRP1, SUPT6H, BIRC5, SNRNP25, LSM8, GTF2E1, PMPCB, CDC20, INTS3, CIAPIN1, URB1, CDC42, RBBP5, ELL, RPL31, UBE2M, POLR2K, BANF1, CFAP298, NAPG, CNIH4, FCF1, ALG2, RPS24, PSMD6,
PRPF38B, CDK9, PCID2, AHCTF1, PES1, YKT6, NAPA, U2AF1, NUP85, SMG1, SRBD1, PELO, NUP43, ALG14, UBR4, ATP6V1A, MCM2, BMS1, RPL26, DPH3, MAT2A, ACTL6A, COPZ1, TNPO3, RPN1,
PRPF6, MAD2L1, AFG2B, PSMC5, POLR2C, MVK, PPP4C, NSF, CCNA2, UBIAD1, SFPQ, PDCD11, WDR12, EPRS1, COPS4, RTCB, EIF3I, FEN1, TBC1D3H, SAE1, RPL24, IARS2, WDR77, CLNS1A, FOXD4,
CHMP4B, RAD9A, PSMD11, EIF3E, RUVBL2, ANAPC1, RPL18A, RAD21, RPS3, SNRPC, SNRNP35, TAF6, POLR1B, RPL38, NACA, ANAPC15, SNRPG, COPS8, QARS1, TXN, PYROXD1, FAM25G, RPS27A, RBBP8, EIF2B3,
TRAPPC11, ERH, ELP5, RPS18, SYMPK, WDR74, INCENP, TTK, HSPE1, ATR, NRDE2, MMS19, RPL7A, HNRNPC, CENPK, PSMD3, PELP1, RPS8, SF3B1, NAT10, CRNKL1, DDOST, RRS1, CTU2, URI1,
DYNC1H1, PPIL1, RPA1, GAPDH, TBCC, NCBP1, PPP1R7, SNRNP40, OIP5, RPS14, EXOSC2, RPF2, CCND1, RPL37A, RPS28, BRIX1, GPN3, CPSF3, TUT1, RANGAP1, ZBTB11, MED11, BUD23, UFD1, MFAP1,
RAD17, EIF2B2, RAE1, NOC3L, RPL35, TRAPPC4, ORC6, PSMG4, EFL1, SEH1L, EEF1A1, RMP64, SUPT5H, PSMB6, PHB1, GINS3, ATP6V1G1, PABPN1, MIS12, NELFB, ZMAT2, ECT2, TRIAP1, RPS15, EXOSC8,
EBNA1BP2, PSMB7, DDX41, NOL9, EXOSC6, LONP1, RPL32, HDAC3, VARS1, TSEN54, SMN2, CDT1, NSA2, UQCRH, POLE2, GEMIN5, NOP56, CPSF2, NLE1, ARCN1, TOE1, SF3A3, SMARCB1, SACM1L, SRSF11,
SUPT16H, PAK1IP1, PFDN6, USP36, NDC80, DYNC1I2, WDR5, NUP160, CDC7, ALG1, MCM6, WARS1, CENATAC, RPA3, DDX47, SEM1, METTL14, RBBP6, NCAPH2, PI4KA, PHB2, TUBGCP4, RBM25, ELOB, TMEM258,
TOMM40, DCTN6, PRELID3B, TBCA, TMA16, EIF4E, SMC3, POLR2G, PRMT1, PPP1R15B, PPP1R10, FERMT2, EIF4A1, ELP2, SRP19, POLR3D, CIAO2B, EIF2B1, TOP3A, SKP1, CLTC, TAF1C, NUP205, SNRNP27, SF3B6,
WDR82, NUBP2, CEP43, SKA3, RPLP1, POLR2F, ZNHIT2, SRP72, CCT6A, FDXR, TBL3, TAF5, MDN1, TLN1, NIFK, PAXBP1, RPP40, PIK3C3, BANP, THOC5, POLE, IK, RBMXL1, ATP1A1, CHMP2A,
FBXO5, BYSL, INTS1, RPS7, ARPC4, U2SURP, NOP10, RPS12, KNL1, EIF3B, IPO7, LSM6, CCT8, CCNK, PAX8, HSPD1, GTF2H4, SLU7, ZNF207, BRF1, HSPE1-MOB4, PSMC2, RBM8A, ST20-MTHFS, KIN,
GARS1, TIPIN, ERCC2, STX5, TICRR, AFG3L2, SON, CPSF1, HAUS6, UBE2I, TINF2, MRTO4, HEATR1, GET1, RIOK1, NAA15, EXOSC5, CDC73, HNRNPU, RPL23A, POTEG, SYF2, RPP30, NCAPG2, UBE2N,
CDC5L, NAE1, EFTUD2, YAP1, XRN2, ZNF559, RBM39, MED17, SRP68, DMAP1, MCM3AP, PMF1, SNAPC1, AFG2A, PDAP1, DHX15, KTI12, GTF3C2, PSMD2, RPA2, GPS1, MED6, DYNLRB1, CACTIN, LSM5,
HSPA5, GTF3C6, LTV1, ZMAT5, HAUS1, HYOU1, POLD1, PLRG1, COPE, WDR70, CHCHD4, JAZF1, PPP1R8, NRF1, PAM16, RPS3A, PAF1, KIF18A, GOSR2, RPAP2, GTF2H1, SLC7A6OS, NAA20, UTP20, RBM28,
MED22, DDX20, CENPA, TFIP11, YARS2, SAP30BP, PMPCA, DDX24, GRPEL1, THOC1, DNAAF10, TPR, RPL27A, SART3, RNMT, MED4, MVD, TSPYL5, ESF1, CCT5, GTF2E2, SNAPC3, ATP6V1E1, CDH2, UPF1,
NOP16, WDR3, MEPCE, ANKRD20A2P, INTS7, RPL15, CDC6, DNM2, TOMM20, BCLAF1, NOP2, UPF2, ANAPC5, RARS1, RCL1, MED26, PTK2, EIF4G2, HJURP, RIOK2, GAK, ANAPC10, RRN3, PTPN11, ELP1,
WDR75, VPS4A, RPS25, MSTO1, NRBP1, RFT1, NUP62, UBA3, NDOR1, FARSA, GBF1, GET3, ZC3H18, DDX23, POLR2H, KRR1, LSM3, HMGCR, TRAIP, MCM3, DARS1, PKMYT1, CDCA5, ESS2, GMPPB,
SPC25, PSMC4, BUB1, RPTOR, POLR3C, RBM17, SART1, SPRTN, CCNB1, SRP9, DDX18, THG1L, SAP18, INTS4, CNOT3, PPIL2, ILF2, POP1, STRAP, DHX33, TBCD, TERF2, ARPC3, PPAN, TP53RK,
EEFSEC, NCAPH, TIMM44, EIF4G1, SPCS3, SF3B2, TONSL, NOP14, PPIL4, STX18, RRP1, MARS1, TSG101, MNAT1, PSMC1, TPX2, GLE1, RPS2, PPARGC1B, PFN1, HYPK, NUP88, MPHOSPH10, PPA1, NBEAL1,
LARS1, TMED2, ETFB, POLR1F, XRCC5, RPS23, PKM, RNPS1, SNUPN, SRPRB, EIF2B4, PSMC6, STRIP1, ALG8, OR5K2, ITGB5, TARDBP, AQR, CDC37, MFN2, NOP53, HMGN2, RPL13, CCNH, TTI1,
DHX38, CDC40, SEPSECS, ZBTB35, MIS18BP1, CCDC86, DSN1, PLK4, KAT8, NPLOC4, TELO2, SNRPD3, ABCF1, NUP107, NMD3, CHMP7, CHD4, SIN3A, PSTK, POLA2, EIF3M, NUP54, PSMD1, GRWD1, SHQ1,
VPS35, WDR24, NHP2, GFER, MEN1, CHMP3, MRPL21, AURKA, UTP18, CCAR1, GEMIN6, COPS2, VIRMA, SRSF1, NVL, TRAPPC1, ILK, CSTF3, INTS8, TIMM23, SNAPC2, VMP1, TOPBP1, EP400, SRF,
DOHH, EIF3F, RNF25, FNTB, REV3L, PRKRA, METTL3, DPM2, NUP214, DHPS, TAF1B, EXOSC10, SMNDC1, EXOSC7, UBA2, CENPH, NSL1, CHERP, TSLIG3B, SNAPC4, ACTR3, NXF1, TRAPPC8, KCMF1, PRPF3,
EIF3H, NUDC, KRI1, TUBGCP5, RPP14, PRMT5, NUP98, POP7, NUP155, UBE2L3, ARPC2, PRPF4, UFM1, RTF1, ATF4, CEBPZ, PPP2R3C, TIMM9, DOLPP1, TPT1, PGS1, KRABD5, VRK1, PSMG3, BRD4,
CUL1, PLA2G10, DTYMK, KAT5, AGAP6, ACTR8, RPL36, DDX1, NOC4L, BORA, MED18, SASS6, ACTR10, ARID3A, ARF4, GOLGA6A, SMG5, UBA5, NHLRC2, RPL17-C18orf32, H2BC11, CENPT, LETM1, OR1J1, TTI2,
BCAR1, RTF2, NOL6, CWC27, HAUS5, CRK, KMT2D, PLEKHG3, YBX1, PHAX, APC, SMC6, KLC2, H2AX, AKIRIN2, INTS5, SEC61G, CHGA, SRRT, PGD, WDHD1, MCPH1, POLR3E, AQP7, EIF4B,
IPO9, DLG5, EXOSC4, HNRNPL, ZFP90, SNF8, CTR9, SCFD1, DCLRE1B, TUBA1C, UTP3, VPS18, RAD51, USP8, SLC9B1, NBAS, CHCHD1, NAA25, DDX19B, GMNN, TRMT5, NCKAP1, ATP6V1C1, VPS13D, PCF11,
PSMB1, PPIE, ZC3H8, IPO11, MON2, NUBP1, EIF6, VPS28, CNN2, GEMIN4, CSNK1A1, DNAJC8, SMC4, TAMM41, GTF3C1, INTS2, PPP1R11, GTF3C4, GTF2A1, DIS3, RBBP4, ZSCAN20, IYD, MED7, GJA3,
LSM4, TAF7, SPCS2, SDAD1, DHX36, CEP131, NOP9, PABPC1, TOP1, NOL8, RPL6, DHX16, RPL7L1, WDR33, FANCM, EIF5A, PNN, WDR7, RGPD6, SNIP1, CFDP1, ZNF407, FMC1-LUC7L2, RTTN, EIF2B5,
GNL2, RHEB, EXOSC3, RANBP2, PTPN23, SUPV3L1, MPHOSPH6, EFR3A, ATP5MF, FAM86B1, HNRNPM, IPO13, PSMD12, DNAJA3, FAM32A, TXNL4B, STRN, ELAC2, NSMCE1, MRPS21, EEF1G, SRCAP, CMPK1, PFDN1, FIP1L1,
DDX6, KDM2A, NCAPD2, RPN2, GTF2H3, BNIP1, GPX4, FOSL1, ARMC7, USPL1, BOP1, MCMBP, TMED8, GNL3, MRPL55, RRP7A, ARHGEF7, OST4, COG3, PRPF18, BRCA2, AATF, CINP, PRKAR1A, HOXD13,
WTAP, ZNF492, UTP25, TMED7, DIMT1, THOC6, EWSR1, SYT1, WDR1, SHOC2, PPP6C, NOL12, GTF3A, AGAP5, WDR46, DDX42, RPS19BP1, HAUS4, ZCCHC9, TM9SF3, CDK11A, CIP2A, WNK1, TAF2, TBCE,
UBAP1, HINFP, TBP, VMA12, MOCS3, DNM1L, HAUS3, PPRC1, MED9, DDX51, UTP23, ISG20L2, ZBTB17, RPP25L, MRPL18, NFYC, RPL34, UFL1, DENR, HSCB, POLD2, PPP1R2, EXOSC9, UTP11, VARS2,
GTF3C5, COX17, ACTR6, SGF29, ZWINT, CFL1, HGS, LSG1, SMC5, CSTF1, ARID2, VHL, EIF2S2, MRPL16, BET1, C9orf78, RFC4, OR2T3, PRDX1, CYCS, SKIC8, LAMTOR2, PSMD8, EXOC5, METTL1,
AGBL4, RMI1, SETD1A, VPS51, NR2C2AP, DCTN2, SYS1, ATP6V1H, CCDC174, TRAPPC5, CPSF6, SLC39A10, CMTR1, DCTN4, MRPL46, PABPN1L, ZNHIT3, COG4, INTS14, TACC3, RRP15, GTF2H2C, RBM48, DDX27, URB2,
LIG1, MRPL53, ICE1, AAMP, CHMP5, SRPRA, CYFIP1, ATP6V1D, ERCC3, TTC1, HAMP, TPP2, ARGLU1, INTS6, ORC1, NSRP1, ZNF254, MTRNR2L9, RTRAF, DDX59, PDS5B, ZBTB4, CHORDC1, TAF8, GNB1L,
DHX9, SLC35G6, YY1, ALG6, OR8D1, ZNF253, CRKL, PC, OLFML3, LURAP1L, IFITM3, EXOC3, NDUFS5, PTTG1, MTPAP, CENPE, PFDN5, USP39, NUMBL, WDR59, NOM1, TUBA1B, RBAK-RBAKDN, IFITM2, H3C15,
AK6, SOD2, MRPL10, CSK, ATP5F1D, SSB, RPS5, SEC63, YEATS4, CDC26, PDCL, NPM1, ZNG1B, PCNX3, EEF2KMT, TAF10, DOLK, DDX11, MRPL45, SAMD4A, DSCR4, MRPL43, EIF1, CENPS, RAD51D,
PNPT1, FANCI, EARS2, PTPA, RNF14, RPF1, ATP5F1B, TIPARP, RPAIN, ORC3, SLC7A8, PNO1, CBLN1, GGTLC2, NPAT, MRPL57, CRLS1, MLST8, C19orf25, WSCD2, MED28, VPS33A, YAE1, PIK3R4, PRKCE,
GAR1, ZFP36L1, ZFP69B, OR2T4, GTF3C3, WWTR1, RPE, EXOC7, PRDM10, WDR4, GALP, ZNF574, PDPK1, TUBGCP6, RBM18, OR2M3, ITGB3, EPB41L2, USE1, TIMM13, TSLIG1, NELFA, NDUFAB1, YEATS2, CBX1,
INS, DPM3, BRK1, OSTC, MED1, KLHL11, MZT1, NAF1, FANCF, TNNT2, MED21, RNF5, THOC3, EPN3, TEDC1, CXXC1, FNTA, HK2, ADAT2, ZNHIT6, RPS27, H2BC13, CFD, SPATA31A6, MRPL27,
PDCD6, TEX10, AIDA, RRP36, LENG8, SEC16A, ELP4, MARS2, POGZ, ATRIP, DDX46, RBM42, TAF1A, DEK, SOCS3, NUP153, NGDN, DDX52, GTF2F2, RARRES2, TRA2B, CAMLG, PPP1CB, PPIAL4G, IFT70A,
SLC35B1, CTNNBIP1, PPP6R3, ZCRB1, SRSF10, SRRM2, ITGB7, EIF5B, KRT18, TRMT6, MED20, ZNF236, HEMK2, PPP2CA, DCTN3, UQCRC2, ANAPC13, MRPS16, NOL7, MYADM, CHLSN, LCE1C, TOR2A, KMT5A, SGSM2,
LIMS1, COX7C, PDCD7, TICAM2, ZNF317, MINDY2, VPS72, BTF3L4, SPDL1, RPP38, RNF168, VMA22, CSDE1, KRAS, OR1E2, TCL1B, RNF8, INO80, ANKRD49, NUCB1, DDX21, RPL30, LIN9, COX5A, SFSWAP,
KRTAP21-1, TNNT1, FAAP24, ERICH6B, NOC2L, RAD1, TSEN34, PYM1, PPIH, DDX19A, GLRX5, BRD8, DNTTIP2, EIF3J, NKAPD1, PALB2, CBLL1, OR8H2, UTP6, RPL41, PNKP, CCDC59, RRP9, MRPL49, WDR36,
CHTF8, EMC7, MRPL39, MRPL54, MYBBP1A, MYO1H, FTSJ3, EPC2, H2BC4, ORC5, GOLGA6L6, DLG1, INTS12, HAUS8, OTOP1, ZNF382, MRPS6, PRRC2A, MRPL4, HMGA1, DR1, EXOC1, NFYB, MRPS27, TPRKB,
FANCL, NOL11, LCMT1, KCNC3, OR51E1, NOPCHAP1, LIN52, MRPL35, MAGOH, PSME1, EXOC8, CNOT1, WHAMM, SKA1, VPS29, ALG5, E4F1, SGO1, PARN, FGF10, MRE11, NBPF3, TARS2, TFAM, KANSL3,
RPSA, RUMY2, MED10, NUP58, EEF1B2, LRRC37A3, LAMTOR1, PTPMT1, SRFBP1, RPAP3, INPP5K, BRD7, KRTAP4-2, OR4M2, MRPS11, RPS21, UBA52, MRPS34, CDC50A, ASB4, NAA35, TM9SF2, TNFAIP2, CLDND1, UBE2H,
CWC25, REV1, PCDH1, SLC38A7, CCDC78, GPR137, SKP2, TEDC2, OR7A10, FDPS, ALYREF, GOLGA8N, JMJD6, VPS41, MKNK1, GABPB1, MRPL34, MRPL12, PCBP2, BHMT2, OR1J4, NSMCE3, SMARCE1, TGFB1I1, CTAGE9,
NELFE, LSM10, OR4C16, LINC03040, ATP5ME, OR8K1, ATP6V0D1, HUS1, PPY, ATP5PB, MRPL38, ZNG1C, MRPL15, FMO1, GOLGA6D, PISD, ST20, MDC1, RARS2, KDSR, TRPV3, PIGB, SLC35B2, CRYAB, TERF1,
VCL, TMEM184A, CPNE7, ROMO1, PKN2, ALG9, GEMIN7, NPEPPS, COX10, GOLGA8R, VEZT, METAP2, FABP7, KRT10, FGFR1OP2, EXOSC1, RPL28, SUMO2, FIS1, PPP1CA, CDK6, ADRM1, TADA3, CTNNBL1, UBXN4,
CXCL14, IDH3A, NDUFS3, GTF2H2, RBM4, TADA2A, SURF6, PDPR, OGFOD1, CTU1, CENPC, TUBD1, IPO5, DDTL, GTF2I, MRPS18A, ICE2, XRCC3, TGS1, SEC61B, GFM1, TTC4, SUCO, TSEN2, OR4N4,
KATNB1, ARGFX, WDR26, YTHDC1, ZNF442, ALG1L1P, SDHD, NPIPA1, OR4C6, RSU1, FXN, ARRB1, SDHAF2, TRIO, ASH2L, CLEC18B, POLR1H, COX5B, PXN, STIL, POMP, ATXN7L3, TMEM200B, MRPL3, PNISR,
GTF2F1, TUSC3, NRBF2, GAB2, MRPS9, MIOS, NPB, SUPT4H1, SMPD3, SLC4A5, SOX15, NSMCE2, SAP130, EXOC3L1, MAPRE1, OSBP, RCC1L, RAF1, UGP2, CTAGE1, FANCG, GRAMD1A, SMARCA5, CPOX, UBE2T,
DNAJC19, EDC4, PEF1, EXOC4, OR2T5, CRAMP1, HERC2, FANCC, CDRT15P3, NUFIP1, EPOP, MTRNR2L1, LIN54, ANKS6, OR2T29, RAB7A, BRMS1, NELFCD, CCT7, ZNF692, MRPL41, DNAJC11, PRPF40A, UQCRFS1, GSDMA,
PPP2R1A, LRRC37B, LAMTOR3, TSFM, RAD51C, MGAT1, NUDCD3, ZNF202, SPTLC1, ARFRP1, COG8, MRPL33, KCTD10, TFDP1, SUGP1, PRKRIP1, WBP1L, POLRMT, ZNF24, YJU2B, XYLT2, SNRNP48, ELOA3BP, ANKRD31, RPS10,
TM7SF2, MRPS23, MED19, POLR1E, NOS1AP, RFC1, TEAD4, KGD4, COG2, ZC3H11A, VPS16, CWF19L2, CDCA3, RIF1, CLASRP, USF2, NBN, RBM33, TMEM170B, OR4F4, KRTAP5-7, LSM11, TUBA3D, AP2S1, MRPS14,
OR5L2, ZFP36L2, COG1, SGPP1, SNX32, BPTF, PDE4DIP, ARPC4-TTLL3, DERL2, RRAGD, USP1, CAP1, NACC1, WRAP53, RPL29, B3GLCT, ZNF283, MPRIP, ZNF512B, CHMP1A, UBC, ADAT3, OR4S1, C1orf216, OR7D4,
H2AC4, AARS2, SDC1, GANAB, ZNF676, ZC3H3, KIF20A, C1QTNF4, PGAM1, QRSL1, RINT1, UPF3A

Screen: Cell-essential genes in JHOS-2
To identify gene hits at an FDR < 0.05, ORCS estimated FDRs for the CERES Avana dataset using customized gold-standard positive and negative sets of genes. The custom positive set included genes essential in at least 90% of cell lines in both the CERES Avana dataset (PMID:29083409) and the 10 lines included in Bertomeu et al. (PMID:29038160). The custom negative set included genes essential in zero cell lines from one of the two datasets and in <=10% of the other dataset.
Cells: JHOS-2 (Ovary Adenocarcinoma Cell Line)
Setup: Timecourse, 21 Days
Phenotype: cell proliferation
